# GSE67266_5_v_3_etoposide_mouse

Organism: Mus musculus (genes given as human orthologs)
Source: Harmonizome dataset RummaGEO Drug Perturbation Signatures
Set type: drug perturbation
Association: gene-drug perturbation associations by differential expression of gene following drug perturbation
Measurement: gene expression by RNA-seq

wt mock 6h rep mock/dmso replicate /variation vs mk2/2 ko mock 1h rep mock/dmso replicate /variation mk2/3 (RummaGEO, )

Increased expression (230):
ACTG2 ADK ADRA1B ADRA2A AFF3 AHR AK5 ALDH1A3 ALX1 AMACR AMOT AMOTL2 ANKDD1A ANKRD33B ARHGAP29 ARID5A ARID5B ARL5A ARL5B ASAP1 ATF3 ATL3 ATP1B1 ATXN1 BDNF
BMP3 BTG2 CACNG7 CCN1 CCN2 CD34 CDC42EP3 CDCA7L CHAC1 CHAF1B CHI3L1 CIART CIRBP CITED2 CLSTN2 CNN1 CNN3 COL19A1 COL6A6 COQ10B CRIM1 CSRNP1 CSRP2 CTNNA2 CTSE
CTXND1 DBP DDX59 DGKE DIPK2A DLC1 DLK1 DLX2 DNAJB4 DUSP10 EDN1 EGR2 EGR3 EPHA3 EPHA4 EREG EYA1 FABP3 FAM107B FAM174B FGF10 FGF7 FGFR2 FHL1 FHL2
FLRT3 FOSL2 FOXN3 FREM1 FST FXYD7 GABRA4 GADD45B GALNT14 GCLC GOLIM4 GREM1 GRID2 H2AC4 H3-3B HDGFL3 HEMK1 HS3ST1 ID1 ID2 ID3 ID4 IDE IER2 IER3
IFRD1 IFT43 IGF2 IL17D IL7R IMPACT IRS2 ITPRID2 JAG1 JPH2 KCNB1 KCNF1 KCTD8 KLF4 KLF6 KLF7 KLF9 KLHL21 KLHL29 LARGE1 LATS2 LHX6 LHX8 LIMS2 LMO7
LRRTM1 LURAP1L MAB21L2 MAOA MAP4K3 MCL1 MINDY3 MMP12 MMP16 MSRB3 MSX2 MYC NEDD9 NIPAL4 NNT NOG NPPB NR1D2 NR4A1 NR4A3 NT5C2 NTN5 OGA OXR1 PARVA
PAWR PAX3 PCDH7 PDLIM5 PER1 PER2 PERP PHLDB2 PIK3C2A PLCXD2 PLK2 PLK3 PLPP1 PMAIP1 PORCN PPP1R12A PPP1R15A PRKAR2B PRKCA PRRG3 PTGS2 RAP1GAP RASGEF1B RASGRP3 RCAN2
RGS1 RIPOR2 RND3 RNF208 RNFT1 RPS27A RSU1 SAMD4A SETBP1 SGK1 SGMS1 SH3BP4 SIRT1 SKIL SLC1A3 SLC30A1 SLC7A1 SLC8A1 SMOC2 SNX30 SNX7 SOSTDC1 SPRTN SPRY2 SRSF5
SRSF6 ST3GAL5 STEAP3 STRN3 SV2C SYDE2 SYTL2 TAF5L TEF TENT5C TEX15 TGFB3 THBD TIPARP TLE4 TMEM200B TMEM47 TMTC2 TNFSF18 TNMD USP53 VCL VGLL3 VTI1A WDFY1
WNT5A WSB1 ZFAND5 ZFP91 ZNF408

Decreased expression (193):
AMPD2, ANGPT2, ANLN, APAF1, ARHGEF39, ARL6IP1, ARSJ, ASPM, AURKA, BIRC5, BIVM, BMAL1, BMP5, BUB1, BUB1B, C1orf74, C2orf69, CCDC77, CCNA2, CCNB1, CCNB2, CCNF, CDC20, CDC25B, CDC25C,
CDCA2, CDCA3, CDCA8, CDKN3, CENPA, CENPE, CENPF, CENPL, CEP19, CEP250, CEP55, CHAC2, CIP2A, CKAP2, CKAP2L, CKAP5, CKS2, CLASP1, CNTRL, COL9A1, CRB2, CREB3L1, CYREN, DEPDC1, DEPDC1B,
DLGAP5, DUSP7, ECT2, EDRF1, EFS, EME1, ERI2, ESPL1, FAM110A, FAM193B, FBXL19, GFM2, GRAMD1A, GTSE1, HASPIN, HMMR, HOXC5, HOXC6, HOXD11, HSPA12A, HYLS1, ICE2, INAVA, IQCC, ITGA4,
ITIH2, KCTD7, KDM2A, KDM5C, KDM6A, KIAA1614, KIF14, KIF18B, KIF20A, KIF20B, KIF22, KIF23, KIF2C, KLHDC7A, KLHL20, KLHL28, KLHL42, KNSTRN, KPNA2, KSR1, LEO1, LGR5, MANSC4, MAP3K4, MAPKAPK2,
MAPKAPK3, MARCHF10, MBD4, MEDAG, METTL4, MIIP, MKI67, MLH1, MNS1, MSLN, NDC1, NDE1, NEK2, NEMP1, NEURL4, NMNAT1, NOTCH1, NPY4R, NT5E, NUF2, NUP37, NUSAP1, NYAP1, OVOL1, PAFAH1B2,
PARP3, PARPBP, PIF1, PIMREG, PKHD1L1, PKN3, PLA2G4B, PLK1, PNPLA6, PPP1R3D, PRC1, PRR33, PTGIR, PWWP3A, RACGAP1, RARA, RCOR2, RMND1, RPL29, RREB1, SACK1D, SAPCD2, SENP8, SGO1, SGO2,
SHCBP1, SIX4, SLC39A10, SRL, SSTR3, SWT1, TACC3, TASOR, TECPR2, TERT, THAP2, TNPO2, TNRC6A, TOP2A, TPX2, TRAF4, TRIM11, TRIM46, TRMT1L, TROAP, TTC9C, TUBGCP4, UBE2C, UBE2T, UHRF2,
UNKL, USP45, WDR54, ZBED4, ZBTB18, ZBTB26, ZBTB40, ZFP2, ZNF2, ZNF207, ZNF217, ZNF235, ZNF322, ZNF324, ZNF454, ZNF467, ZNF7, ZSCAN20

Study: GSE67266
Link: https://rummageo.com/term-search?q=GSE67266
